Gene list: BRD-A70155556_NP-001236_SW948_6.0_h_40.0_um
Species: Homo sapiens
Database: Harmonizome dataset LINCS L1000 CMAP Signatures of Differentially Expressed Genes for Small Molecules
Set type: small molecule perturbation
Association: gene-small molecule associations by differential expression of gene following small molecule perturbation
Measurement: gene expression by L1000 assay

Increased expression (37):
- ATF3 (activating transcription factor 3)
- HMGCS1 (3-hydroxy-3-methylglutaryl-CoA synthase 1)
- KRT14 (keratin 14)
- PDE4B (phosphodiesterase 4B)
- 1060P11.3
- TNNT1 (troponin T1, slow skeletal type)
- SLC24A3 (solute carrier family 24 member 3)
- CDKN1A (cyclin dependent kinase inhibitor 1A)
- PCP4 (Purkinje cell protein 4)
- ST6GAL1 (ST6 beta-galactoside alpha-2,6-sialyltransferase 1)
- CRABP2 (cellular retinoic acid binding protein 2)
- S100A8 (S100 calcium binding protein A8)
- NSDHL (NAD(P) dependent 3-beta-hydroxysteroid dehydrogenase NSDHL)
- MB (myoglobin)
- DSP (desmoplakin)
- MEIS1 (Meis homeobox 1)
- VTCN1 (V-set domain containing T cell activation inhibitor 1)
- S100A2 (S100 calcium binding protein A2)
- ADM (adrenomedullin)
- MSMO1 (methylsterol monooxygenase 1)
- CHN1 (chimerin 1)
- TFAP2A (transcription factor AP-2 alpha)
- CD9 (CD9 molecule)
- MSMB (microseminoprotein beta)
- CPA3 (carboxypeptidase A3)
- TPM4 (tropomyosin 4)
- AQP3 (aquaporin 3 (Gill blood group))
- FADS1 (fatty acid desaturase 1)
- ENO2 (enolase 2)
- ITM2C (integral membrane protein 2C)
- INSIG1 (insulin induced gene 1)
- TMEM41B (transmembrane protein 41B)
- KRT6A (keratin 6A)
- CAST (calpastatin)
- KRT5 (keratin 5)
- GDPD5 (glycerophosphodiester phosphodiesterase domain containing 5)
- BLNK (B cell linker)

Decreased expression (28):
- GSN (gelsolin)
- ENPP2 (ectonucleotide pyrophosphatase/phosphodiesterase 2)
- FKBP11 (FKBP prolyl isomerase 11)
- TSPAN13 (tetraspanin 13)
- MCOLN1 (mucolipin TRP cation channel 1)
- EFEMP1 (EGF-like fibulin extracellular matrix protein 1)
- CCL2 (C-C motif chemokine ligand 2)
- AP2B1 (adaptor related protein complex 2 subunit beta 1)
- SRSF5 (serine and arginine rich splicing factor 5)
- MET (MET proto-oncogene, receptor tyrosine kinase)
- RPL36 (ribosomal protein L36)
- AGR2 (anterior gradient 2, protein disulphide isomerase family member)
- PRSS2 (serine protease 2)
- KCNJ15 (potassium inwardly rectifying channel subfamily J member 15)
- RAD23B (RAD23 nucleotide excision repair protein B)
- CXCL1 (C-X-C motif chemokine ligand 1)
- TCN1 (transcobalamin 1)
- CXCL14 (C-X-C motif chemokine ligand 14)
- TGFBR2 (transforming growth factor beta receptor 2)
- CXCL2 (C-X-C motif chemokine ligand 2)
- NRCAM (neuronal cell adhesion molecule)
- NOLC1 (nucleolar and coiled-body phosphoprotein 1)
- PTCH1 (patched 1)
- FOLR1 (folate receptor alpha)
- LAMP1 (lysosome associated membrane protein 1)
- APBB2 (amyloid beta precursor protein binding family B member 2)
- LGALS3BP (galectin 3 binding protein)
- HPRT1 (hypoxanthine phosphoribosyltransferase 1)
